E2F1 MUT MOUSE GSE24594 CREEDSID GENE 1245 DOWN
Mus musculus (genes given as human orthologs), ChEA3 benchmark signatures

Content: genes that go down after a single transcription factor is knocked out, knocked down or overexpressed (GEO study)

Genes (204):
ACOT1, ACTA1, ACTA2, ACTB, ACTG1, ACTG2, AHSA1, ANAPC5, ANP32B, APOE, ARG1, ATE1, ATP1A2, ATP5MC3, ATXN10, BTG2, CALD1, CAPNS1, CCN1, CCN2, CCND1, CDC20, CDT1, CFDP1, CLK1,
CNN3, COL2A1, COL3A1, COL5A1, COL6A2, COL9A1, COMP, COPA, COX4I1, CSN2, CSRP1, CSRP2, CSTF2T, CTBP2, DAP3, DCN, DDB1, DEPTOR, DTD1, DUSP1, DYNLL2, ECHDC1, EEF1A1, EGLN3, EIF3G,
EIF5A, ELOVL4, ELOVL5, ELOVL6, EMID1, ERO1A, FA2H, FBLIM1, FGFR2, FNTA, FOS, FXYD3, FYRD1, GADD45G, GCSH, GDPD3, GLIPR1, GNPAT, GOT2, H1-2, H19, HINT1, HNRNPUL1, HSP90AB1, HSPB1,
IDH1, IER3, IGFBP2, IGFBP5, IL33, IL5, ITM2A, KARS1, KCNN4, LAP3, LOX, LSM4, MAGED1, MCM4, MCM5, MCM7, MDK, MEG3, MGP, MORF4L1, MT2A, MTIF2, MYADM, MYL9, NAA20,
NAP1L1, NAXD, NCALD, NDUFA13, NDUFB7, NFIX, NME2, NR1I4, NR4A1, NSMCE4A, NUCLEOLIN, NUDT21, NUTF2, OAZ1, OGN, PAICS, PCOLCE, PEG3, PF4, PHLDA1, PICALM, PLA2G4A, PLAC1, PLAGL1, PNPLA8,
PPIA, PPIC, PSMA6, PSMB4, RBBP9, REXO2, RGS2, RIN2, ROMO1, RPL10A, RPL11, RPL13, RPL13A, RPL18, RPL19, RPL22L1, RPL23A, RPL26, RPL27A, RPL3, RPL36, RPL36A, RPL38, RPL39, RPL6,
RPL7A, RPLP0, RPLP1, RPS14, RPS19, RPS2, RPS23, RPS25, RPS27A, RPS27L, RPS28, RPS29, RPS6KA1, RPS7, RPSA, SAA1, SAA2, SAA3P, SELENOP, SERPINE1, SERPINH1, SFMBT2, SLC12A2, SLC25A4, SLC29A1,
SLC38A1, SLPI, SMIM14, SNRPE, SNX17, SPARC, SREBF1, SUB1, TAGLN, TCEAL8, TFPI2, THBS1, TMED3, TMEM184C, TMEM223, TMSB4X, TOMM20, TPM1, TPM2, TPT1, TRAM1, TSPAN13, TUBA1A, TXNIP, UBA52,
UCP2, VCP, VDAC3, WFDC2
